Gene list: BD-85-AU55_10uM
Species: Homo sapiens
Database: Harmonizome dataset NIBR DRUG-seq U2OS MoA Box Gene Expression Profiles
Description: Dose=10uM, N-[1-[4-[(4-pyrimidin-2-ylpiperazin-1-yl)methyl]phenyl]cyclopropyl]acetamide (Novartis, 9798551)
Link: https://pubchem.ncbi.nlm.nih.gov/compound/9798551
Set type: drug perturbation
Association: gene-drug perturbation associations by differential expression of gene following drug perturbation
Measurement: gene expression by RNA-seq

Increased expression (43):
- MT2A (metallothionein 2A)
- TGM2 (transglutaminase 2)
- TIMP1 (TIMP metallopeptidase inhibitor 1)
- KISS1 (KiSS-1 metastasis suppressor)
- CCN2 (cellular communication network factor 2)
- DNMBP (dynamin binding protein)
- ITGB5 (integrin subunit beta 5)
- PHC2 (polyhomeotic homolog 2)
- ETV4 (ETS variant transcription factor 4)
- NPC2 (NPC intracellular cholesterol transporter 2)
- HRNR (hornerin)
- SPNS1 (SPNS lysolipid transporter 1, lysophospholipid)
- TSTD1 (thiosulfate sulfurtransferase like domain containing 1)
- RPL28 (ribosomal protein L28)
- C12orf57 (chromosome 12 open reading frame 57)
- FAU (FAU ubiquitin like and ribosomal protein S30 fusion)
- NSMF (NMDA receptor synaptonuclear signaling and neuronal migration factor)
- HDAC5 (histone deacetylase 5)
- APOBEC3B (apolipoprotein B mRNA editing enzyme catalytic subunit 3B)
- CDK2AP2 (cyclin dependent kinase 2 associated protein 2)
- HMGA1 (high mobility group AT-hook 1)
- LINC02762 (long independently transcribed non-coding RNA 2762)
- EPHA2 (EPH receptor A2)
- MYL2 (myosin light chain 2)
- RNF145 (ring finger protein 145)
- KRT18 (keratin 18)
- FOSL1 (FOS like 1, AP-1 transcription factor subunit)
- ATP6V0B (ATPase H+ transporting V0 subunit b)
- SYTL3 (synaptotagmin like 3)
- IFNGR2 (interferon gamma receptor 2)
- SERTAD1 (SERTA domain containing 1)
- SCG5 (secretogranin V)
- GLRX (glutaredoxin)
- SHC1 (SHC adaptor protein 1)
- CD59 (CD59 molecule (CD59 blood group))
- ZNF90 (zinc finger protein 90)
- NOP53 (NOP53 ribosome biogenesis factor)
- LSM7 (LSM7 homolog, U6 small nuclear RNA and mRNA degradation associated)
- ITGA3 (integrin subunit alpha 3)
- CST3 (cystatin C)
- RHOF (ras homolog family member F, filopodia associated)
- UBALD2 (UBA like domain containing 2)
- SEMA7A (semaphorin 7A (JohnMiltonHagen blood group))

Decreased expression (37):
- SCD (stearoyl-CoA desaturase)
- LMBR1 (limb development membrane protein 1)
- FDFT1 (farnesyl-diphosphate farnesyltransferase 1)
- PDLIM1 (PDZ and LIM domain 1)
- HMGCS1 (3-hydroxy-3-methylglutaryl-CoA synthase 1)
- ACTG1 (actin gamma 1)
- C1orf50 (chromosome 1 open reading frame 50)
- PUM1 (pumilio RNA binding family member 1)
- ERG28 (ergosterol biosynthesis 28 homolog)
- CCND2 (cyclin D2)
- EDN2 (endothelin 2)
- TZMP1 (transition zone microprotein 1)
- S100A10 (S100 calcium binding protein A10)
- AP1M2 (adaptor related protein complex 1 subunit mu 2)
- TPM1 (tropomyosin 1)
- FADS2 (fatty acid desaturase 2)
- CPA4 (carboxypeptidase A4)
- SH3D19 (SH3 domain containing 19)
- DHCR7 (7-dehydrocholesterol reductase)
- PFDN1 (prefoldin subunit 1)
- CTSL (cathepsin L)
- MSMO1 (methylsterol monooxygenase 1)
- FSTL1 (follistatin like 1)
- SOX4 (SRY-box transcription factor 4)
- HNRNPA2B1 (heterogeneous nuclear ribonucleoprotein A2/B1)
- TUBB2A (tubulin beta 2A class IIa)
- ZNF451 (zinc finger protein 451)
- VLDLR (very low density lipoprotein receptor)
- AARD (alanine and arginine rich domain containing protein)
- TMSB4X (thymosin beta 4 X-linked)
- NEFL (neurofilament light chain)
- RHOB (ras homolog family member B)
- INSIG1 (insulin induced gene 1)
- LTA4H (leukotriene A4 hydrolase)
- PRR5L (proline rich 5 like)
- GABBR1 (gamma-aminobutyric acid type B receptor subunit 1)
- GLS2 (glutaminase 2)
